# CRCGN014_HEPG2_24H:B24

Organism: Homo sapiens
Source: Harmonizome dataset Carcinogenome Chemical Perturbation Carcinogenicity Signatures
Set type: small molecule perturbation
Association: gene-small molecule perturbation associations by differential expression of gene following small molecule perturbation
Measurement: gene expression by L1000 assay

isopropanol 42.4 um perturbation at 24 h in HEPG2 (Carcinogenome)

Increased expression (13):
- HLA-DRA (major histocompatibility complex, class II, DR alpha)
- MAMLD1 (mastermind like domain containing 1)
- DCUN1D4 (defective in cullin neddylation 1 domain containing 4)
- NOTCH1 (notch receptor 1)
- ADRB2 (adrenoceptor beta 2)
- ABCC5 (ATP binding cassette subfamily C member 5)
- NUP133 (nucleoporin 133)
- GPER1 (G protein-coupled estrogen receptor 1)
- SNAP25 (synaptosome associated protein 25)
- PRKCH (protein kinase C eta)
- RRS1 (regulator of ribosome synthesis 1)
- PEX11A (peroxisomal biogenesis factor 11 alpha)
- MAP7 (microtubule associated protein 7)

Decreased expression (16):
- IARS2 (isoleucyl-tRNA synthetase 2, mitochondrial)
- TLR4 (toll like receptor 4)
- ZNF586 (zinc finger protein 586)
- DSG2 (desmoglein 2)
- CNDP2 (carnosine dipeptidase 2)
- DUSP6 (dual specificity phosphatase 6)
- HSD17B11 (hydroxysteroid 17-beta dehydrogenase 11)
- POLR2I (RNA polymerase II subunit I)
- ACAA1 (acetyl-CoA acyltransferase 1)
- UGDH (UDP-glucose 6-dehydrogenase)
- DNAJA3 (DnaJ heat shock protein family (Hsp40) member A3)
- FBXL12 (F-box and leucine rich repeat protein 12)
- ADI1 (acireductone dioxygenase 1)
- IDH1 (isocitrate dehydrogenase (NADP(+)) 1)
- DCK (deoxycytidine kinase)
- GNAS (GNAS complex locus)
